AD-82-AM64_0.01uM
Homo sapiens, Harmonizome dataset NIBR DRUG-seq U2OS MoA Box Gene Expression Profiles

Dose=0.01uM (Novartis)

Set type: drug perturbation
Association: gene-drug perturbation associations by differential expression of gene following drug perturbation
Measurement: gene expression by RNA-seq

Increased expression (14):
RPS23, COX7C, NDUFB11, RPS10, FAU, RPL9, RPL23, RPL19, S100A2, RSL24D1, UQCR10, RPL34, DISP3, LDHB

Decreased expression (3):
- SHISA4 (shisa family member 4)
- NAT10 (N-acetyltransferase 10)
- CLU (clusterin)
